Set: Icotinib
Species: Homo sapiens
Database: Enrichr library Proteomics Drug Atlas 2023
Set type: proteins whose abundance changes after treatment with a compound
Resource: https://www.nature.com/articles/s41587-022-01539-0

Up-regulated or higher (144):
ACTR1B, ADCK5, AGPAT4, ALG6, AREL1, ATP9A, B4GALT3, BOK, BOLA2, BSG, BTBD7, CCDC71L, CDC42EP1, CDC42EP2, CERS2, CFAP57, CHKA, CIB1, COL13A1, CORO2B, CPA4, CSGALNACT2, CSNK1D, CTNND2, DDT,
DDTL, DEPTOR, DPY19L2, ELOVL1, ELOVL6, EPOP, ESAM, EXTL2, FAM110A, FAM110C, FAM117A, FAM193A, FBLIM1, FKBP1A, FRRS1, FZR1, GAS6, GEM, GKAP1, GM2A, GPAT3, GREB1L, HAS3, HM13, HNRNPA1,
HNRNPU, HSH2D, IER2, ITPRIP, JARID2, JPT1, JUN, JUNB, KDM4C, KLF3, KLF4, LAMB3, LAMC2, LRRFIP1, MAP3K1, MARCHF6, MAT1A, MEMO1, MIEF2, MKNK2, MLPH, MPND, MRPL34, MRPL50, MT2A,
MYBPC1, NDRG1, NDUFA6, NFKBIA, NIP7, NIPA2, NOP10, NR1H2, NT5E, NXT1, OASL, OSGIN1, PAQR4, PEX11B, PHLDA2, PIP5K1C, PJA1, PLAU, PLAUR, PPP1R15B, PPP2R3A, PRAG1, REEP3, RHBDD2, RIOK3,
RPA3, RPL27, RPL27A, RPL32, RPL34, RPL36, RPL36A, RPL36AL, RPL37A, RPLP1, RPS21, RPS23, RPS26, S100A4, SAMD8, SEMA7A, SERPINE1, SGPL1, SH3BP2, SLC16A6, SLC19A2, SLC6A17, SLC7A11, SLC7A2, SMAD2,
SOX13, ST3GAL1, TCF19, TMEM160, TMEM177, TMEM200A, TNFAIP1, TNFRSF12A, TNFRSF6B, TNS4, TOB2, TOR1A, TRIM7, TTLL4, WDR20, YPEL5, ZFP36L1, ZNF317, ZNF584

Down-regulated or lower (143):
- AASS (aminoadipate-semialdehyde synthase)
- ABCC5 (ATP binding cassette subfamily C member 5)
- ACY1 (aminoacylase 1)
- ADAMTS7 (ADAM metallopeptidase with thrombospondin type 1 motif 7)
- ALMS1 (ALMS1 centrosome and basal body associated protein)
- ANKRD10 (ankyrin repeat domain 10)
- ANKRD36C (ankyrin repeat domain 36C)
- ANKRD46 (ankyrin repeat domain 46)
- ARHGAP28 (Rho GTPase activating protein 28)
- ARID5B (AT-rich interaction domain 5B)
- ATG3 (autophagy related 3)
- ATP13A2 (ATPase cation transporting 13A2)
- ATP5PF (ATP synthase peripheral stalk subunit F6)
- ATP6V0D1 (ATPase H+ transporting V0 subunit d1)
- ATXN3 (ataxin 3)
- BAHCC1 (BAH domain and coiled-coil containing 1)
- BID (BH3 interacting domain death agonist)
- BLOC1S1 (biogenesis of lysosomal organelles complex 1 subunit 1)
- CAMK1 (calcium/calmodulin dependent protein kinase I)
- CARD19 (caspase recruitment domain family member 19)
- CAV2 (caveolin 2)
- CCDC90B (coiled-coil domain containing 90B)
- CCNDBP1 (cyclin D1 binding protein 1)
- CD320 (CD320 molecule)
- CD46 (CD46 molecule)
- CDC37L1 (cell division cycle 37 like 1, HSP90 cochaperone)
- CIAO2B (cytosolic iron-sulfur assembly component 2B)
- CLPP (caseinolytic mitochondrial matrix peptidase proteolytic subunit)
- COMMD3 (COMM domain containing 3)
- COMMD8 (COMM domain containing 8)
- COMMD9 (COMM domain containing 9)
- COQ9 (coenzyme Q9)
- CRPPA (CDP-L-ribitol pyrophosphorylase A)
- CYB5A (cytochrome b5 type A)
- DCHS1 (dachsous cadherin-related 1)
- DCTPP1 (dCTP pyrophosphatase 1)
- DIABLO (diablo IAP-binding mitochondrial protein)
- DOCK4 (dedicator of cytokinesis 4)
- DRC4 (dynein regulatory complex subunit 4)
- ECI1 (enoyl-CoA delta isomerase 1)
- ENO1 (enolase 1)
- ERCC6L2 (ERCC excision repair 6 like 2)
- EVA1C (eva-1 homolog C)
- FAM133A (family with sequence similarity 133 member A)
- FAM177A1 (family with sequence similarity 177 member A1)
- FN1 (fibronectin 1)
- FRMPD1 (FERM and PDZ domain containing 1)
- FTL (ferritin light chain)
- GID8 (GID complex subunit 8 homolog)
- GPN3 (GPN-loop GTPase 3)
- GSTT2 (glutathione S-transferase theta 2 (gene/pseudogene))
- H1-0 (H1.0 linker histone)
- H1-2 (H1.2 linker histone, cluster member)
- H1-3 (H1.3 linker histone, cluster member)
- H1-5 (H1.5 linker histone, cluster member)
- HAL (histidine ammonia-lyase)
- HAUS4 (HAUS augmin like complex subunit 4)
- HDAC5 (histone deacetylase 5)
- HMGCR (3-hydroxy-3-methylglutaryl-CoA reductase)
- HMGN1 (high mobility group nucleosome binding domain 1)
- HSD11B2 (hydroxysteroid 11-beta dehydrogenase 2)
- ICOSLG (inducible T cell costimulator ligand)
- INPP5J (inositol polyphosphate-5-phosphatase J)
- ITM2C (integral membrane protein 2C)
- JPT1 (Jupiter microtubule associated homolog 1)
- KLHL5 (kelch like family member 5)
- KSR2 (kinase suppressor of ras 2)
- LRIG3 (leucine rich repeats and immunoglobulin like domains 3)
- MALSU1 (mitochondrial assembly of ribosomal large subunit 1)
- MAPKBP1 (mitogen-activated protein kinase binding protein 1)
- MED31 (mediator complex subunit 31)
- MED7 (mediator complex subunit 7)
- METTL26 (methyltransferase like 26)
- MIS12 (MIS12 kinetochore complex component)
- MSL1 (MSL complex subunit 1)
- MTPN (myotrophin)
- MTX2 (metaxin 2)
- MXRA7 (matrix remodeling associated 7)
- MYL3 (myosin light chain 3)
- NAXE (NAD(P)HX epimerase)
- NCAM1 (neural cell adhesion molecule 1)
- NCOA6 (nuclear receptor coactivator 6)
- NDFIP2 (Nedd4 family interacting protein 2)
- NDRG2 (NDRG family member 2)
- NDUFA8 (NADH:ubiquinone oxidoreductase subunit A8)
- NDUFC2 (NADH:ubiquinone oxidoreductase subunit C2)
- NECTIN1 (nectin cell adhesion molecule 1)
- NECTIN3 (nectin cell adhesion molecule 3)
- NEK2 (NIMA related kinase 2)
- NR1D2 (nuclear receptor subfamily 1 group D member 2)
- PCLO (piccolo presynaptic cytomatrix protein)
- PDCD6 (programmed cell death 6)
- PEX5 (peroxisomal biogenesis factor 5)
- PEX7 (peroxisomal biogenesis factor 7)
- PLPP6 (phospholipid phosphatase 6)
- PPCDC (phosphopantothenoylcysteine decarboxylase)
- PPP1R2 (protein phosphatase 1 regulatory inhibitor subunit 2)
- PRMT6 (protein arginine methyltransferase 6)
- PRRG1 (proline rich and Gla domain 1)
- PTRHD1 (peptidyl-tRNA hydrolase domain containing 1)
- RABGGTB (Rab geranylgeranyltransferase subunit beta)
- RAD9A (RAD9 checkpoint clamp component A)
- RARG (retinoic acid receptor gamma)
- RGN (regucalcin)
- RHOBTB3 (Rho related BTB domain containing 3)
- RMND5A (required for meiotic nuclear division 5 homolog A)
- RPGR (retinitis pigmentosa GTPase regulator)
- RPL37 (ribosomal protein L37)
- RTRAF (RNA transcription, translation and transport factor)
- S100A6 (S100 calcium binding protein A6)
- SAXO6 (stabilizer of axonemal microtubules 6)
- SERF2 (small EDRK-rich factor 2)
- SET (SET nuclear proto-oncogene)
- SEZ6L2 (seizure related 6 homolog like 2)
- SIRT3 (sirtuin 3)
- SLC39A4 (solute carrier family 39 member 4)
- SLC45A4 (solute carrier family 45 member 4)
- SNED1 (sushi, nidogen and EGF like domains 1)
- SOX4 (SRY-box transcription factor 4)
- SPHK2 (sphingosine kinase 2)
- SUPT7L (SPT7 like, STAGA complex subunit gamma)
- TADA2A (transcriptional adaptor 2A)
- TBC1D13 (TBC1 domain family member 13)
- TCP11L1 (t-complex 11 like 1)
- TCTN2 (tectonic family member 2)
- TFDP2 (transcription factor Dp-2)
- TIMM10B (translocase of inner mitochondrial membrane 10B)
- TMCO4 (transmembrane and coiled-coil domains 4)
- TMEM41B (transmembrane protein 41B)
- TNFSF9 (TNF superfamily member 9)
- TOMM5 (translocase of outer mitochondrial membrane 5)
- TOR1AIP2 (torsin 1A interacting protein 2)
- TP53 (tumor protein p53)
- TPBG (trophoblast glycoprotein)
- TRIM46 (tripartite motif containing 46)
- TTC19 (tetratricopeptide repeat domain 19)
- UBE2N (ubiquitin conjugating enzyme E2 N)
- UBE2NL (ubiquitin conjugating enzyme E2 N like (gene/pseudogene))
- UXT (ubiquitously expressed prefoldin like chaperone)
- ZDHHC18 (zDHHC palmitoyltransferase 18)
- ZNF264 (zinc finger protein 264)
- ZNF483 (zinc finger protein 483)
- ZSCAN29 (zinc finger and SCAN domain containing 29)
